BRD-K92571446_WZ-3105_BT20_3_h_3.33_um
Homo sapiens, Harmonizome dataset LINCS L1000 CMAP Signatures of Differentially Expressed Genes for Small Molecules

Set type: small molecule perturbation
Association: gene-small molecule associations by differential expression of gene following small molecule perturbation
Measurement: gene expression by L1000 assay

Increased expression (31):
ANXA6, IGKC, INPP5F, SFN, FOSB, 1060P11.3, LTA4H, UGDH, MYO5C, ADGRG6, FERMT1, SPINT2, PON3, OAT, RGS10, SCG2, LXN, TUSC3, ZDHHC6, RAB29, IER3, PRDX3, HPRT1, MAOA, CXADR,
FKBP3, PBX3, HSD17B4, RGS1, ADK, ARG2

Decreased expression (65):
- ADM (adrenomedullin)
- AGTR1 (angiotensin II receptor type 1)
- AKR1C2 (aldo-keto reductase family 1 member C2)
- AKR1C3 (aldo-keto reductase family 1 member C3)
- ARID4B (AT-rich interaction domain 4B)
- AURKA (aurora kinase A)
- B4GALT5 (beta-1,4-galactosyltransferase 5)
- BAMBI (BMP and activin membrane bound inhibitor)
- BHLHE40 (basic helix-loop-helix family member e40)
- C3 (complement C3)
- CBR3 (carbonyl reductase 3)
- CCL5 (C-C motif chemokine ligand 5)
- CDC25A (cell division cycle 25A)
- CDCA4 (cell division cycle associated 4)
- CDKN1B (cyclin dependent kinase inhibitor 1B)
- CEMIP (cell migration inducing hyaluronidase 1)
- CHI3L1 (chitinase 3 like 1)
- COL15A1 (collagen type XV alpha 1 chain)
- CST7 (cystatin F)
- DDIT3 (DNA damage inducible transcript 3)
- DDIT4 (DNA damage inducible transcript 4)
- DNAJB1 (DnaJ heat shock protein family (Hsp40) member B1)
- DUSP4 (dual specificity phosphatase 4)
- FGFR2 (fibroblast growth factor receptor 2)
- FZD7 (frizzled class receptor 7)
- GATA3 (GATA binding protein 3)
- GDF15 (growth differentiation factor 15)
- GRIA2 (glutamate ionotropic receptor AMPA type subunit 2)
- HILPDA (hypoxia inducible lipid droplet associated)
- HMOX1 (heme oxygenase 1)
- HOXC6 (homeobox C6)
- IGFBP5 (insulin like growth factor binding protein 5)
- LRIF1 (ligand dependent nuclear receptor interacting factor 1)
- MAGEA12 (MAGE family member A12)
- MED13 (mediator complex subunit 13)
- MRPS30 (mitochondrial ribosomal protein S30)
- NAT1 (N-acetyltransferase 1)
- NNMT (nicotinamide N-methyltransferase)
- NRIP1 (nuclear receptor interacting protein 1)
- ORC1 (origin recognition complex subunit 1)
- PDGFA (platelet derived growth factor subunit A)
- PFKFB3 (6-phosphofructo-2-kinase/fructose-2,6-biphosphatase 3)
- PROM1 (prominin 1)
- RBM15 (RNA binding motif protein 15)
- S100A8 (S100 calcium binding protein A8)
- SCGB2A2 (secretoglobin family 2A member 2)
- SLC30A1 (solute carrier family 30 member 1)
- SLC7A11 (solute carrier family 7 member 11)
- SMG8 (SMG8 nonsense mediated mRNA decay factor)
- SPEN (spen family transcriptional repressor)
- SPRED2 (sprouty related EVH1 domain containing 2)
- SPRY2 (sprouty RTK signaling antagonist 2)
- TFAP2A (transcription factor AP-2 alpha)
- TFAP2C (transcription factor AP-2 gamma)
- TFF1 (trefoil factor 1)
- TGFBI (transforming growth factor beta induced)
- TIMP1 (TIMP metallopeptidase inhibitor 1)
- TIPARP (TCDD inducible poly(ADP-ribose) polymerase)
- TLE4 (TLE family member 4, transcriptional corepressor)
- TRIB2 (tribbles pseudokinase 2)
- TRIB3 (tribbles pseudokinase 3)
- WEE1 (WEE1 G2 checkpoint kinase)
- WNT5A (Wnt family member 5A)
- ZFP36L2 (ZFP36 like 2 zinc finger CCCH-type)
- ZNF217 (zinc finger protein 217)
